# FOXO3 KO MOUSE GSE18326 CREEDSID GENE 2698

Organism: Mus musculus
Source: Enrichr library TF Perturbations Followed by Expression
Set type: genes differentially expressed after knockdown, knockout, mutation or overexpression of the named gene
Resource: http://www.ncbi.nlm.nih.gov/geo/

Up-regulated or higher (184):
Loricrin, Aass, Adcy2, Ago2, Ajuba, Aldh3a1, Aldh3b1, Amdhd2, Ankle1, Antxr2, Anxa6, Apod, Aspm, Bace2, Bambi, Bche, Bhlhe22, Btla, Bub1, Cacna2d3, Camk1, Capn6, Ccn2, Cdh6, Celsr1, Clic5,
Cma1, Cpa3, Creb3l2, Crim1, Crip2, Cth, Ctnnal1, Cybrd1, Cyp1b1, Dact1, Dcxr, Ddit4l, Dgkk, Dmrtb1, Dpp7, E2f8, Eif4g1, Eldr, Endod1, Eno1, Ercc6l, Ermn, Fam110a, Fam13b, Fam72a,
Fam81a, Fbxo5, Foxa1, Foxm1, Frk, Gal3st1, Gh, Gpc4, Gpr37, Gulp1, H2ax, H3c2, H4c2, H4c3, Hmcn1, Hopx, Hs3st1, Htr3a, Id4, Ifi27, Il31ra, Il33, Il5, Iqgap2, Itga1,
Itga8, Jpt2, Kcnj10, Kyat3, Lalba, Limd1, Litaf, Lmnb2, Lynx1, Mal, Man2a1, Mest, Mgp, Mog, Mag, Mtcl3, Myl9, Ndc1, Nkx2-4, Nqo1, Nrk, Nxt1, P2ry12, Pacrg, Pacs2,
Palb2, Pcdhgc4, Pcp4l1, Pdlim2, Pgghg, Pitx2, Pkib, Plce1, Plcxd3, Plp1, Plxna2, Pomc, Postn, Pou3f1, Pou4f1, Ppil6, Ppp1r14a, Prdm1, Mbp, Prl, Prrx2, Pygm, Rab32, Rbm19, Rbms1,
Rnd3, Rpp25, RPS4XP3, Rraga, Rrbp1, Saxo6, Scn3b, Scrn1, Sertm1, Sez6l2, Spp1, Shc4, Sipa1l2, Slc12a2, Slc14a2, Slc35f1, Slc4a2, Slco3a1, Smpdl3b, Sned1, Snx7, Sorcs2, Sostdc1, Sp8, Spo11,
Srms, St6gal2, Stag3, Sting1, Sulf1, Syt9, Sytl2, T, Tafa1, Tagln, Tcfl5, Tctn2, Tenm4, Tgif2, Thbs2, Thy1, Tmem229a, Tmem278, Tpd52l1, Traf3ip2, Triobp, Tubb4a, Ubtf, Uhrf1, Usp37,
Vegfc, Vgll3, Vstm4, Wdr5b, Wnt5a, Xist, Zic1, Zic3

Down-regulated or lower (316):
Grp, A2m, Abhd3, Acss2, Adamts1, Adcyap1r1, Adgrb3, Adm, Adrb2, Afap1l2, Agl, Ago4, Agt, Alcam, Aldh18a1, Aldh1l2, Amer2, Ampd3, Angpt2, Ankrd37, Aph1b, Apoe, Appl2, Aqp4, Arhgdig,
Arrdc3, Arrdc4, Atl1, Atp1b2, B4galnt4, Basp1, Bend5, Bhlhe40, Bnip3, Bnip3l, C1ql3, Cacna1c, Cadm2, Cadm4, Castor2, Cav1, Ccng2, Ccpg1, Cd109, Cdc42ep3, Cdh13, Cdkn2b, Chac1, Clu, Clybl,
Cnpy1, Cnrip1, Cntn1, Col4a1, Cox6b2, Cox7a1, Coxfa4l2, Creg2, Crlf1, Csgalnact1, Cspg4, Ctnna2, Ctsh, Cyp46a1, Dapk1, Dbp, Ddit4, Ddx3y, Diras2, Dll3, Dpp6, Draxin, Dscam, DUSP13, Egln1,
Egln3, Elfn1, Emilin1, Emp2, En2, Eno2, Enpp5, Ephx2, F3, Fam162a, Fat3, Fcgrt, Fgf1, Fgf11, Fgfr3, Fggy, Fn1, Fos, Fosl2, Foxo3, Frem2, Frrs1l, Fxyd6, Gabarapl1, Gabrb1,
Gad1, Gadd45a, Gale, Galk1, Gap43, Gbe1, Gdpd3, Gipc3, Gls2, Gng2, Gng3, Gpr17, Gpr176, Grhpr, Gys1, Hacl1, Hddc2, Hebp1, Heca, Hes5, Hey1, Hey2, Hibch, Higd1a, Hilpda,
Hk2, Hnf1a, Hoxa1, Hrh1, Hspa4l, Htr2b, Htra1, Hyal1, Id2, Ier3, Ifitm10, Igf1r, Igfbp5, Igip, Immp2l, Ing3, Inha, Insig2, Itga7, Itm2a, Jun, Kcnip3, Kdm3a, Klf9, Lgalsl,
Lgi1, Lgmn, Lgr5, Lhfpl3, Lmo1, Lnx1, Loxl2, Lpin1, Lrrtm2, Ltbp4, Mad2l2, Mamdc2, Mansc1, Map3k1, Map3k6, Mapk10, Mapt, Marf1, Mcf2l, Mertk, Mllt3, Mmd2, Muc2, Mxd1, Mxi1,
Nampt, Nanos1, Ndrg1, Ndrg2, Ndrg4, Ndufaf1, Necab2, Neil1, Neurl1b, Nol3, Npnt, Npr2, Nr2f1, Nrarp, Nrn1, Ntsr2, Nudt18, Nupr1, Nxt2, Odad2, Otx2, P4ha1, P4ha2, Pcdh15, Pcdhb10,
Pdgfra, Pdk1, Pdk2, Pdk4, Pdlim3, Pdlim4, Pfkfb3, Pfkl, Pfkp, Pgm2, Phyh, Pigq, Pik3ip1, Pim2, Pink1, Pkdcc, Pla2g7, Pld2, Plekha2, Plin3, Plod2, Plpp4, Plppr1, Plppr5, Plvap,
Pm20d2, Ppp1r3c, Ppp1r3g, Ppp2r2b, Prelid2, Prkg2, Prss35, Pvr, Pxdc1, Pygb, Pygl, Qpct, Rab33a, Ralgapa2, Rasl11a, Rdh5, Rnf128, Rnf182, Rps6ka1, Rras, Rsbn1, Rsph9, Rundc3a, Rundc3b, S100a10,
Sbsn, Scg5, Scrg1, Scube2, Selenbp1, Sema4g, Sesn1, Sgip1, Sh3gl3, Sh3yl1, Six3, Slc16a3, Slc29a4, Slc2a1, Slc2a3, Slc37a4, Slc41a2, Slc67a2, Smoc1, Snhg6, Sorbs1, Sox2, Sparcl1, Spock2, Spon1,
Srsf12, Sspn, Stard4, Stmn3, Susd4, Syt16, Tafa2, Tagln3, Tasor, Tcp11l2, Tesc, Timp1, Tiparp, Tmcc3, Tmem169, Tmem178, Tmem74b, Tnfaip8, Tpi1, Trib3, Trim67, Trim9, Tsacc, Tslp, Tvp23b,
Twist1, Txndc16, Txnip, U2af1, Unc13a, Unc5b, Upp1, Uty, Vegfa, Vit, Vldlr, Wipf3, Wsb1, Ypel3, Ypel4, Zdhhc2

Study: GSE18326
